Ephrin-A5 Nanocalipers Epha2 U3013 GSE138622 1
Homo sapiens, Enrichr library RNAseq Automatic GEO Signatures Human

Study: GSE138622
Set type: genes differentially expressed between conditions of a GEO RNA-seq study

Up-regulated or higher (250):
AARSD1, ABCA5, ABCB10, ABCC1, AC007365.4, AC008810.1, AC009060.1, AC098614.2, AC141586.5, ACACA, ACTN2, ADPRHL1, AKNAD1, AL135745.1, AL590235.1, ALK, ALX3, AMIGO1, AMT, ANK1, AP4B1, APOE, ARHGAP24, ATP7A, B4GALNT1,
BCL9, BGLAP, BLTP3A, BRD1, C10orf67, C2orf72, CARD6, CCDC12, CCDC88C, CCL5, CCR10, CD274, CENPM, CHSY3, CHTOP, COL16A1, COL2A1, COL4A1, COL5A2, COL6A1, CPLANE1, CRAMP1, CROCCP3, CTNND1, CXCR4,
CYP17A1, DACT1, DCC, DERL3, DHX40, DMPK, DND1P1, DNM1, DOCK10, DOT1L, EIF5AP2, EVI2A, FAM157A, FAM193A, FAM229A, FBXO16, FBXO30, FCRLA, FILIP1, FILIP1L, FOSL2, FRMPD3, GABBR1, GAS6, GEMIN4,
GLB1L3, GMPR, GNE, GNRH1, GOLGA8A, GOLGA8B, GPN2, GPX8, GRIP2, GRM2, GTPBP2, GTSF1, H3P6, HECTD4, HES2, HHLA1, HIVEP2, HLA-DPB1, HLA-DRA, HRH1, HSPA13, HSPA1A, HSPBP1, IAPP, IL2RB,
ITPR3, JMJD7-PLA2G4B, JRK, KAT8, KATNIP, KCNH3, KCNN3, KIF24, KRABD3, KRABD4, LCA5, LGI4, LMOD1, LRATD2, LRIG2, LRP2BP, LRRC37A3, LRRC37A7P, LRRC4C, LRRC8E, LSMEM1, LTBP2, MAN2A2, MAP1A, MDC1,
MEIS3P2, MFAP1, MIER2, MMAA, MTARC2, MTG1, MTIF2, MTMR9LP, MYSM1, NAIP, NALF1, NAPRT, NAV3, NBEAL2, NCKAP5L, NFIL3, NFKB1, NLRX1, NOP9, NPAS3, NPIPA8, NR2F2, NTRK3, NUDT18, NUMA1,
NXF1, ORAI1, ORC6, PAOX, PCOLCE, PEX12, PHF20, PHKA1, PHLDB2, PLCG1, PLXNB1, POFUT2, POU5F2, PRAC2, PRPF8, PRRT1, PRSS27, PRTG, PSG5, PTGS1, RAD51, RASA1, RBM22P2, RFT1, RGPD1,
RIMS3, RMDN2, RNF122, RP11-173M1.5, RP11-293I14.2, RP11-551L14.4, RP11-552F3.12, RP11-619A10.1, RP11-697E2.6, RP13-512J5.1, RPAP2, RPE65, RPSA2, RRP7BP, RTEL1-TNFRSF6B, SAMD9L, SASH1, SCGB3A2, SDAD1P1, SEC31B, SEPTIN1, SERPING1, SH3BGR, SH3GL1P1, SLC16A7,
SLC25A42, SLC46A1, SLC51A, SNORC, SNPH, SPG7, SRCAP, STEAP4, STX1B, STXBP4, SUPT6H, SYNJ1, TADA2A, TAGLN, TBC1D31, TEDC2, TENM4, THAP3, TICRR, TIGD4, TMEM101, TMEM115, TMEM59L, TMEM62, TMIGD2,
TP53INP1, TPRG1L, TRIM23, TRMU, TSPYL3, UBR3, ULK1, UPP1, USP24, USP54, WHR1, ZBTB37, ZC3H10, ZFP62, ZMYM3, ZNF132, ZNF280C, ZNF442, ZNF565, ZNF586, ZNF594, ZNF615, ZNF628, ZNF736, ZNF781

Down-regulated or lower (250):
ADPRH MXRA8 TMEM263 RPL23P2 PLD6 RP11-201K10.3 PEG3 ULK3 AL031664.1 SNIP1 SH3KBP1 PDCD4 ADD3 LOX TRDC ZNF17 ANGPTL1 LDB2 MPP2 MT-CO3 BFSP1 SEMA3E AK3 CDHR2 RALB
CTD-2207O23.3 ECHDC2 AACS RNF146 LONP2 ABCB6 ACSBG1 CDH5 EGR1 THBS3 NT5C2 C22orf46P JAZF1 CCKBR SLC35F3 CACNA2D4 COL3A1 EPHX4 SLC12A4 PDE4DIPP1 H2BC13 SUGCT AC092651.1 EGR3 DPP3
CRELD1 RNF11 TMEM31 PDGFRB FLI1 VHL FBP1 SYT17 ACTG1P10 CHCT1 LIN52 DAND5 HERC6 MRAP2 COL9A2 CYP27C1 CPXCR1 AP3B2 PXK CHRNA1 AC006486.9 DNAI7 AIFM3 CTD-3074O7.11 DNMT3B
NKX3-1 CTD-3092A11.1 GPRC5B DCST2 PRELID3B RALGAPA2 GMFG LRRC63 HEPH ASAH2B WDR27 BEST2 KIF27 FTCD PSKH1 SNN LSM14A P2RY1 RASSF2 RAB41 RNF121 DYDC2 TRIM48 PIP4K2A RP5-850E9.3
TBC1D22B MMP28 IRAK4 CARF KLHDC8A MAP7 ZNF658 GFOD3P C3orf18 FO538757.2 ABLIM1 HS3ST3B1 SOAT2 HIPK3 ZNF460 THRA RAB23 FECH UBD RP3-468K18.6 PGCKA1 SPOCK1 CD101 THUMPD1 SERINC5
KIF15 RP1-152L7.5 USO1 RP11-432B6.3 RP11-468E2.1 CYTH1 MMP19 RSPH1 H2BC9 RND3 ZNF185 AL513412.1 CCIN RPL23AP25 SLC35F2 PITX3 CRCP PIK3R5 RTL9 PPP1CC RP11-214K3.25 TMEM47 PCARE ADCY7 ALDH4A1
ST6GALNAC6 SH3RF1 AC012512.1 UGP2 GGN RBM43 AMER1 SLC16A2 GRB14 PCDHGA7 CEP83 LDLRAD4 SCD5 TNFRSF10D KCTD21 SSH3 ARHGAP25 CLYBL SLC44A1 TMEM165 TMEM117 DLX5 CNOT4 FCGR2B C2orf69
THNSL2 GIN1 BST1 LHPP PIGCP1 CYP51A1 NAA30 GRAP SPTSSB PMP2 IPCEF1 ACADSB NECTIN3 SRSF1 MPP3 RP11-727F15.14 ZNF189 SYT3 LRRC23 SLC25A46 DKK3 TAF4B PLXNC1 BMS1P12 RIPPLY3
STAT5A ANP32E PIGV CGREF1 GJB1 OLFM2 ANXA9 RGPD2 TMEM123 LIF ENTPD7 TFAP2B PAQR7 DLX2 RP4-730K3.3 FAM86FP LINGO1 DIPK2A DUSP16 S1PR3 FKBP9 SLC37A1 CTSZ KCNH4 NOMO1
RAET1G RP11-514O12.4 CSGALNACT1 SRPRB ZBTB2 DNAJC1 TSTD2 SULF1 CACUL1 VN1R81P MERTK CFAP161 IL12RB2 CGAS AASDH ADGRF3 TRIM14 TMEM255B COX11 AQP2 CAPSL KLHL14 FBXO2 HMGB3 SH3GL2
